Organism: Homo sapiens
Source: Enrichr library LINCS L1000 Chem Pert
Set type: genes differentially expressed after treatment with a drug or compound
Resource: https://clue.io/

Up-regulated or higher (43):
- ACTL6B (actin like 6B)
- ADH5 (alcohol dehydrogenase 5 (class III), chi polypeptide)
- AKR1C2 (aldo-keto reductase family 1 member C2)
- ALDH3A1 (aldehyde dehydrogenase 3 family member A1)
- ARID1A (AT-rich interaction domain 1A)
- ASRGL1 (asparaginase and isoaspartyl peptidase 1)
- ATP11B (ATPase phospholipid transporting 11B (putative))
- ATP1A1 (ATPase Na+/K+ transporting subunit alpha 1)
- C5 (complement C5)
- CCL25 (C-C motif chemokine ligand 25)
- CD40 (CD40 molecule)
- CDH6 (cadherin 6)
- CHRNA9 (cholinergic receptor nicotinic alpha 9 subunit)
- CLN3 (CLN3 lysosomal/endosomal transmembrane protein, battenin)
- CTRB2 (chymotrypsinogen B2)
- CYP2R1 (cytochrome P450 family 2 subfamily R member 1)
- CZIB (CXXC motif containing zinc binding protein)
- DDX18 (DEAD-box helicase 18)
- DDX28 (DEAD-box helicase 28)
- DNMT3L (DNA methyltransferase 3 like)
- DYNLT1 (dynein light chain Tctex-type 1)
- EDEM3 (ER degradation enhancing alpha-mannosidase like protein 3)
- EMC7 (ER membrane protein complex subunit 7)
- EPOR (erythropoietin receptor)
- ESR1 (estrogen receptor 1)
- EZH1 (enhancer of zeste 1 polycomb repressive complex 2 subunit)
- FUS (FUS DNA/RNA binding protein)
- HDC (histidine decarboxylase)
- HIGD2A (HIG1 hypoxia inducible domain family member 2A)
- MAIP1 (matrix AAA peptidase interacting protein 1)
- MAP2K2 (mitogen-activated protein kinase kinase 2)
- MEIS3P1 (Meis homeobox 3 pseudogene 1)
- MTMR7 (myotubularin related protein 7)
- NBR1 (NBR1 autophagy cargo receptor)
- NOS3 (nitric oxide synthase 3)
- NOSIP (nitric oxide synthase interacting protein)
- PHKB (phosphorylase kinase regulatory subunit beta)
- POLR3F (RNA polymerase III subunit F)
- PPIL2 (peptidylprolyl isomerase like 2)
- PTK2B (protein tyrosine kinase 2 beta)
- RFX1 (regulatory factor X1)
- SMC1A (structural maintenance of chromosomes 1A)
- XPNPEP2 (X-prolyl aminopeptidase 2)

Down-regulated or lower (105):
SACK1E, ATP8B4, BCL6, AMD1, ARL1, CD84, APC2, APPBP2, CRK, AMH, ZMYM2, CES3, KYAT3, ATP5MJ, C1orf21, ANKRD36BP2, CLN3, MACF1, RETREG1, EED, CAPRIN1, GUCA2B, CABIN1, C22orf31, HLA-DMA,
AGGF1, HPGDS, NUP133, RECK, PRKACA, LSR, AURKA, EIF4EBP1, CRYBB1, OXCT1, FIS1, CLEC1B, GUCY1A2, PSME2, TFDP1, DEGS1, CASK, COPB2, COL5A1, IKBKB, CACNG2, STAT5B, ZC2HC1C, FGFR2, EPOR,
COPE, GTF2A1, CD86, DDOST, FOLH1, GRK3, CCT3, TGFBR2, CTNNA1, PTK2, CENPA, LAGE3, ALDOA, KIFBP, ADGRE3, TSPAN4, FLJ11292, ATXN2, CRISP3, CHST3, ADAM5, CD47, CNIH1, GABRG2, ATG2B,
CACNG1, CASP7, DUSP3, GGNBP2, GPATCH3, H2AC6, APAF1, TPD52L2, DAXX, BTN3A1, CLSTN1, CLIC4, ADAM3A, ANXA2, ZNF862, DBN1, ASB1, BAD, ACTR5, FUT2, CYB561D2, GLYR1, H2AC4, SRC, TIMM17B,
EGFL6, SHLD2, ACTB, TXNDC9, CNOT4

Gene list: CPC019 PC3 24H-cvf-csc-7 brd-a32595718-10.0
